Organism: Mus musculus
Source: Enrichr library RNAseq Automatic GEO Signatures Mouse
Set type: genes differentially expressed between conditions of a GEO RNA-seq study

Up-regulated or higher (250):
1810055G02Rik 2900026A02Rik Abca3 Abcb9 Abcg3 Abhd15 Abi3 Acoxl Acp3 Acsbg1 Actn1 Adam19 Adam8 Adgrg3 Adgrg5 Adgrl1 Ahr Aim2 Als2cl Amz2 Aplp1 Apol7b Apol7e Aqp9 Armc7
Arnt2 Art2b Asb2 Asphd2 Atp8a2 Axl B3galt5 Bcl11b Bcl2a1b Bcl2a1d Bmp7 Cables1 Camk4 Cap2 Carmil2 Cav2 Ccdc136 Ccdc184 Ccdc80 Ccdc92 Ccl1 Ccr8 Cd101 Cd160 Cd200r1
Cd200r2 Cd226 Cd38 Cd3g Cd63 Cd7 Cd8a Cd93 Cdc42ep1 Cdh1 Cdh17 Cdyl2 Chad Chn2 Chst15 Cish Cited4 Ckb Cln6 Col15a1 Coxfa4l3 Cpne7 Cracdl Crb3 Crmp1
Csf1 Cxcr3 Cxcr6 Ddc Dennd11 Dll1 Dsc2 Dtx1 Dusp6 Eeig1 Ehd1 Eng Epcam Espn Etv3 F2rl1 Faah Fam241b Fam78a Fgl2 Fgr Galns Gbp6 Gcnt2 Gdf11
Gdpd5 Glrx Gm12250 Gm12253 Gng2 Gpnmb Gpr34 Gpr55 Gsn Gzmc H1f0 Hexd Hic1 Hpse Htra1 Htra3 Hvcn1 Ifi208 Ifit1bl1 Igflr1 Igtp Il12rb1 Il17rd Il2 Il21r
Inpp4b Ipcef1 Islr Itga1 Itgad Jaml Klk8 Klra5 Lag3 Lilrb4a Lilrb4b Lpar5 Lpar6 Lpxn Lrrn4 Lss Ltb Ltb4r1 Ly6g5b Maf Marchf9 Mdfic Mmp9 Mrgpre Myo6
Ncf1 Nek6 Nfkbil1 Nherf2 Nox1 Ntan1 Ntf5 Oas3 Osgin1 P2rx7 Pacsin1 Parp12 Pdcd1 Pdcd1lg2 Pde11a Pde7a Pdxk Pglyrp2 Pip5k1b Plcd1 Plcg1 Pltp Podnl1 Ppp2r2c Prrt1
Ptger3 Ptgs1 Ptprj Pygl Qpct Ralgds Rapsn Rbpj Rcn1 Rcbtb2 Retreg1 Rflnb Rftn1 Rgs1 Rgs18 Rln3 Rnase4 Rnf128 Rnf149 Rnf19b S100a4 Scn1b Sema6d Septin8 Serpina3f
Serpina3g Sgms1 Sh3bp2 Slamf7 Slc16a10 Slc27a6 Slc2a8 Slc75a1 Socs2 Spint2 St14 St3gal5 St6galnac3 Stau2 Stk39 Susd2 Susd3 Tasp1 Tesc Tgfbr1 Tgtp1 Tlr12 Tmem121 Tmem154 Tmem176a
Tmem176b Tmem273 Tnfrsf21 Tnfsf10 Tnfsf8 Tox Tpbgl Trbc1 Trbc2 Trf Trgc4 Trgv1 Trgv5 Trip4 Tspan15 Tspan31 Tspan9 Tubb6 Ubash3a Vsir Xcl1 Xcr1 Zfp683 Zfyve28 Zmat4

Down-regulated or lower (250):
1700025G04Rik, AB124611, Abcb1b, Abcg2, Acss2, Adgrb2, Aff3, Aldh2, Angpt1, Anxa1, Anxa8, Arhgap26, Arl4c, Arl5c, As3mt, Asap2, Atp13a2, Atp1a1, Atp1b1, Atp1b3, B3gnt5, Bag3, Borcs7, C1ql3, Ca5b,
Cabcoco1, Camsap2, Catsperd, Cbr2, Ccl9, Cd2, Cd247, Cd300lf, Cd55, Cdc20b, Cdc25b, Cdh22, Cdk14, Cdk18, Chit1, Clip3, Clip4, Cma1, Cmah, Cmklr1, Col8a2, Coro7, Crtam, Ctss, Cx3cr1,
Cxcr4, Cym, Cyp17a1, Dennd2b, Dglucy, Dhrs3, Dipk1a, Dmrta1, Dnaaf5, Dnajb4, Dpysl5, Ehd3, Elovl7, Emb, Eomes, Eya1, Fam117a, Fbxl2, Fcgr2b, Fgf13, Fibcd1, Fkbp10, Flna, Fyn, Galnt3,
Rgs16, Gm16328, Gm7334, Gm7694, Gm8203, Gns, Gp1bb, Gpr25, Gprc5a, Gprin3, Gpx8, Gramd4, Gstm1, Gzmm, Hexb, Ifngr1, Il10ra, Il18r1, Il18rap, Irf8, Itga2, Itga4, Itga5, Itga6, Itgam,
Kcnab2, Kcnab3, Kcnc1, Kcnip3, Kcnk10, Kcnn4, Khdc1a, Khdc1b, Khdc1c, Klf2, Klf3, Klhl30, Klhl6, Klra1, Klra13-ps, Klra14-ps, Klra3, Klra4, Klra7, Klra8, Klrg1, Klri2, Lair1, Lef1, Lmna,
Lpin1, Lrtm2, Ly6a2, Ly6c2, Macir, Man2a1, Mcam, Mef2c, Mid1, Mid1ip1, Ms4a15, Ms4a4c, Mag, Myadm, Myb, Nab1, Ncald, Nck2, Ndnf, Ndrg1, Nfe2, Nhsl2, Niban2, Nol3, Nos1ap,
Npc1, Nrarp, Nuak2, Olfm1, Osm, P2ry14, P3h4, Padi4, Pald1, Parm1, Pbx1, Pde2a, Pdlim1, Pfkp, Phactr3, Phyhipl, Plek, Plekha6, Plscr4, Plxnc1, Podxl, Pogk, Prdm1, Prf1, Prr5l,
Pth1r, Ptprk, Pxylp1, Qrfp, Rab31, Rac3, Rap1gap2, Rap2b, Rarg, Rasa3, Rasgrp2, Rasl12, Rgl1, Rhoq, Rhpn1, Rnf157, Rom1, Runx2, S1pr1, S1pr5, Satb1, Sbk1, Scimp, Selenop, Sell,
Sema4a, Septin5, Serpinb9, Serpinb9b, Serpine2, Sfxn3, Sgce, Sgk1, Sh2d1a, Sidt1, Sike1, Slamf6, Slc16a1, Slc2a10, Slc37a2, Slc7a5, Slc9a7, Smarcd3, Snx10, Sorcs2, Sord, Sox4, Sox6, St3gal4, Stard10,
Steap3, Stom, Sypl1, Syt11, Tbc1d30, Tbxa2r, Tcf7, Tgfb3, Tgif1, Tlr4, Tm6sf2, Tmem151a, Tsc22d3, Tuba8, Tubb2b, Txndc5, Uck2, Ugt1a6a, Ugt1a7c, Vcl, Vegfa, Vegfc, Vim, Wdr95, Zeb2

Gene set: Differential Requirement Nfil3 Nk GSE54291 1
Study: GSE54291
